Set: BRD-K12539581_-666_HEPG2_6.0_h_10.0_um
Species: Homo sapiens
Database: Harmonizome dataset LINCS L1000 CMAP Signatures of Differentially Expressed Genes for Small Molecules
Set type: small molecule perturbation
Association: gene-small molecule associations by differential expression of gene following small molecule perturbation
Measurement: gene expression by L1000 assay

Increased expression (80):
1060P11.3, ABAT, ADRB2, AKAP8, ALCAM, AQP3, ARAP2, AREG, ARID4B, ATF3, ATP8A1, BHLHE40, CALM1, CCL18, CCN1, CCN2, CHIC2, CLTB, CORO1C, CSRP1, CXCL8, DDX21, DUSP3, DUSP5, ELL2,
F2RL1, FLNB, FOSL1, GARRE1, GLIPR1, GOLIM4, GPM6B, GPRC5A, GSPT1, HBEGF, HOPX, ICAM1, IER3, ILK, INHBA, ITGA6, ITGBL1, JMJD1C, KLF6, KRT7, LDLR, MAFF, MALL, MEGF9, NETO2,
NR4A3, PALLD, PDLIM5, PFKP, PHLDA1, PKM, PLAU, POSTN, PRNP, RALB, RGS4, SERPINE1, SFN, SMAD3, SMC1A, SOX4, SRGN, STUB1, TACSTD2, TCIM, TGFBR2, THBS1, TIMP3, TLR4, TM4SF1,
TOMM34, TSC22D2, VNN1, WDR1, ZYX

Decreased expression (63):
- VTCN1 (V-set domain containing T cell activation inhibitor 1)
- ITM2A (integral membrane protein 2A)
- PRKAR2B (protein kinase cAMP-dependent type II regulatory subunit beta)
- ALOX5 (arachidonate 5-lipoxygenase)
- CILP (cartilage intermediate layer protein)
- PSIP1 (PC4 and SRSF1 interacting protein 1)
- SERPINA3 (serpin family A member 3)
- LPAR6 (lysophosphatidic acid receptor 6)
- FGFR3 (fibroblast growth factor receptor 3)
- PCDH7 (protocadherin 7)
- DEPP1 (DEPP autophagy regulator 1)
- SCGB2A1 (secretoglobin family 2A member 1)
- OPHN1 (oligophrenin 1)
- CFB (complement factor B)
- BCAM (basal cell adhesion molecule (Lutheran blood group))
- ROBO1 (roundabout guidance receptor 1)
- CXCL10 (C-X-C motif chemokine ligand 10)
- HERC5 (HECT and RLD domain containing E3 ubiquitin protein ligase 5)
- MME (membrane metalloendopeptidase)
- TRPS1 (transcriptional repressor GATA binding 1)
- CAV1 (caveolin 1)
- ADIPOQ (adiponectin, C1Q and collagen domain containing)
- ENPP2 (ectonucleotide pyrophosphatase/phosphodiesterase 2)
- COL15A1 (collagen type XV alpha 1 chain)
- ADAMDEC1 (ADAM like decysin 1)
- CPB1 (carboxypeptidase B1)
- PXDN (peroxidasin)
- PLIN1 (perilipin 1)
- DSG2 (desmoglein 2)
- MEIS2 (Meis homeobox 2)
- ELOVL6 (ELOVL fatty acid elongase 6)
- PEG3 (paternally expressed 3)
- MAOB (monoamine oxidase B)
- ADH1B (alcohol dehydrogenase 1B (class I), beta polypeptide)
- ERBB4 (erb-b2 receptor tyrosine kinase 4)
- SLC16A7 (solute carrier family 16 member 7)
- TFAP2A (transcription factor AP-2 alpha)
- CRABP2 (cellular retinoic acid binding protein 2)
- PCK1 (phosphoenolpyruvate carboxykinase 1)
- PIK3C2B (phosphatidylinositol-4-phosphate 3-kinase catalytic subunit type 2 beta)
- WFDC2 (WAP four-disulfide core domain 2)
- MUC16 (mucin 16, cell surface associated)
- TMEM14B (transmembrane protein 14B)
- PAPSS2 (3'-phosphoadenosine 5'-phosphosulfate synthase 2)
- NR2F6 (nuclear receptor subfamily 2 group F member 6)
- PPP1R1A (protein phosphatase 1 regulatory inhibitor subunit 1A)
- NIBAN1 (niban apoptosis regulator 1)
- MTUS1 (microtubule associated scaffold protein 1)
- SERPINA5 (serpin family A member 5)
- BPHL (biphenyl hydrolase like)
- SEMA3C (semaphorin 3C)
- BMP4 (bone morphogenetic protein 4)
- TNFSF10 (TNF superfamily member 10)
- IFITM1 (interferon induced transmembrane protein 1)
- CELSR2 (cadherin EGF LAG seven-pass G-type receptor 2)
- TPSB2 (tryptase beta 2)
- TF (transferrin)
- CKB (creatine kinase B)
- RFNG (RFNG O-fucosylpeptide 3-beta-N-acetylglucosaminyltransferase)
- CLU (clusterin)
- GREB1 (growth regulating estrogen receptor binding 1)
- CEBPA (CCAAT enhancer binding protein alpha)
- TPSAB1 (tryptase alpha/beta 1)
